# Regeneration Transcriptome Corticospinal Neurons GSE126957 2

Organism: Mus musculus
Source: Enrichr library RNAseq Automatic GEO Signatures Mouse
Set type: genes differentially expressed between conditions of a GEO RNA-seq study

Up-regulated or higher (250):
Arhgap32 Fmr1 Wapl Arap2 Bivm Zfx Hcfc2 Zbtb6 Supt16 Sacm1l Spag9 Gm14295 Fam204a Med13 Nkain2 Rad50 Abcd4 Ino80 Rabl6 Dlg1 Rufy3 Bltp3b Taok1 Galnt4 Vwc2l
Wdr55 Ppargc1a Zfp267 Zfp105 Gcc2 Cd164l2 Chm Zfp451 Smc6 Fem1b Ccdc148 Setx Mplkip Rab33b Pds5a Vgll3 Cdc123 Htt Plcb4 Zyg11b Elac1 Cdca4 Fuca1 Rps6kb1 Cdkl5
Zbtb38 Glce Brcc3 Washc4 Ppp1r3c Zscan20 Mrpl42 Idua Pak5 Rala Ptges3-ps Hecw2 Asxl3 Epm2aip1 Immt Zfp81 Acbd5 BC003331 Spred1 Rad18 Cep20 Rb1cc1 Oga Zfp619 Akap7
Usp34 Senp6 Cdh12 Adnp Reln Rnf152 Msh3 L2hgdh Usp32 Carf Camta1 Mlh3 Rsl1 Ralgapa2 Nckap1 Atp5f1b Sestd1 Camk2n1 Rbl2 Dbpht2 Ankrd28 Ppm1b Tshz2 Arfgef2 Gm21092
Strap Tut4 Gm14305 Tubgcp3 Usp1 Piwil2 Dpp8 Arhgap20 Nacc2 Epc2 B3galt2 Gm13835 Zfp715 Rasgrp1 Zfp97 Klhdc1 Fam135a Zc3h6 Epc1 Brwd3 Tm2d2 Trim24 Rapgef6 Dusp16 Ovca2
Aldh1a2 Sft2d1rt Fat3 Gas1 Gm3055 Rpl14-ps1 Pagr1a Zfp354c Nbeal1 Keap1 Prmt1 Vps26a Diaph2 Hectd2 Mphosph8 Ogfrl1 Eea1 Met Nckap5 Fnta Zfp871 Ttbk2 Zfp799 Kbtbd7 Lrrcc1
Spire1 Tasor Rfesd Tmf1 Tpr Zfp612 Zfp763 GM17258 Zfyve9 Nrsn1 Trim37 Gpr22 Ccp110 Klhl11 Zfp933 Lgi2 Pum2 Tubgcp5 Hmga1 Amer1 Hpgd Wbp4 Psme4 Rars2 Ell2
Spop Cnot1 Casp8ap2 Saxo2 Zfp866 Trim33 Morn2 Camsap2 Dzip3 Sbno1 Nhlrc1 Ptpn4 Zfp992 Nxph1 Arl16 Wwox Dlg2 Slc25a46 Bod1l Slk Gm14418 Ric8b Rfx7 Zfp420 Usp47
Zfp952 Zfp566 Togaram1 Gm14288 Ergic2 Acadsb Ccdc88a Gapvd1 Rock2 Klhl12 Il1b Ppm1e Zfp870 Prdm9 Zbtb33 Trnt1 Zdhhc24 Zfp292 Fbxo22 Hbs1l Nrap Mios Kmt2e Septin7 Mrpl18
Gpr37 Lpin2 Ggps1 Smarcad1 Trappc2b Kif5b Zfp748 Exoc6 Cnp Gm12751 Gm6710 Ppp3cb Dars1 Rab3c Zfp709 Brd10 Clasp2 Rif1 Sos2 Fbxl5 Zfp955b Gm4767 Usp9x Add3 Zfp106

Down-regulated or lower (250):
4930447C04Rik, Abcb6, AC152063.15, Aco2, Actb, Actg1, Adamts1, Adgrl4, Ahcyl, Anxa11, Anxa3, Apobec3, Apold1, Arfgap2, Arl4d, Asb18, Asb4, Atf3, Atg7, Atp11b, Atp6v0c, Atp6v0c-ps2, Bcam, Bcas3, Blnk,
Btg2, Cactin, Camk1g, Casp8, Cbx6, Ccdc141, Ccn1, Ccnd2, Ccnd3, Cdc37, Cdk18, Cdkn1a, Cebpd, Cep85, Cfp, Chd9, Chst1, Chtf8, Ckb, Clic1, Clic4, Clic5, Clk1, Cnbd2, Cnn2,
Col4a1, Col5a1, Cotl1, Csrnp1, Ctla2b, Ddx24, Dedd2, Depp1, Dusp1, Dusp4, Dusp5, Ebf1, Eef1a1, Eef1a2, Egr1, Egr2, Egr3, Egr4, Eif4ebp2, Elavl3, Eng, Etnk2, Ets1, Fli1, Fos,
Fosb, Fosl2, Foxf2, Frem1, Fscn1, Fth1, Ftl1, Gadd45a, Gadd45b, Gch1, Gimap6, Gltp, Gm12397, Gm13889, Gm15280, GM15662, Gm15772, Gm28036, Gm28042, Gm29216, GM42688, Gm4366, GM43796, Gm44503, Gm8116,
Gnai2, Gpc1, H1f10, H2ax, Hes1, Hic2, Hmga1b, Hnrnpl, Hrh3, Hspa1b, Hspb1, Ier2, Ifitm3, Ighg1, Igkc, Insm1, Ints6l, Iqgap1, Irf4, Irs2, Jpt2, Junb, Kalrn, Khsrp, Klf2,
Klf4, Ksr1, Lars2, Lef1, Lsm14b, Luzp1, Ly6a, Maff, Maged2, Map7d1, Mapk11, Mapre3, Me3, Micall2, Midn, Miga1, Mpdu1, mt-Co1, mt-Nd1, mt-Nd2, Mt2, Myl12a, N4bp3, Nfil3, Nkain1,
Nnat, Arc, Nop53, Npas4, Nptx2, Nr4a1, Nr4a3, Ntsr2, Nvl, Osbpl3, P3h1, Pacsin1, Parvb, Pglyrp1, Pgs1, Phyhip, Plau, Plekha6, Pnkd, Podxl2, Poldip3, Pou2af1, Prepl, Prpf19, Prrt1,
Ptgs2, Pxn, Rab4b, Radil, Raly, Rasd1, Rasgrp3, Rbm19, Rbpj-ps3, Rhoc, Zfp36, Rnpc3, Rnps1-ps, RP24-560O24.2, Rpl3, Rpl8, Rps2-ps10, Rps3a2, Rreb1, Rsrp1, Rtl8a, Rtl8c, S1pr1, Saa3, Sap30,
Sertad1, Sf3b1, Sgta, She, Sik1, Slc25a25, Slc27a4, Smim1, Smtn, Sncb, Snhg11, Snrpa, Xdh, Sox8, Sp140, Spry2, Spry4, Spty2d1, Sqstm1, Src, Srsf4, Stmn3, Stmn4, Synpo, Tagln2,
Tapbp, Tent5c, Tgtp1, Timp3, Tiparp, Tmem181b-ps, Tmem198, Tmem266, Tmod1, Tnrc6c, Tob2, Tpm4, Trank1, Trib1, Trib2, Trp53i11, Tulp1, Vars2, Vegfd, Vgf, Vgll4, Vps37b, Xrcc1, Zfp1009, Zfp36l1

Study: GSE126957
